Organism: Homo sapiens
Source: Harmonizome dataset NIBR DRUG-seq U2OS MoA Box Gene Expression Profiles
Set type: drug perturbation
Association: gene-drug perturbation associations by differential expression of gene following drug perturbation
Measurement: gene expression by RNA-seq

Increased expression (6):
MT2A, NBEAL1, APRT, RPL12, MT1E, TMSB10

Decreased expression (1):
MAGED1

Set: BB-25-NU80_10uM
Dose=10uM, 7-tert-butyl-6-(4-chloro-phenyl)-2-thioxo-2,3-dihydro-1H-pyrido[2,3-d]pyrimidin-4-one, TRPV1 (Vanilloid VR1 Receptor) Antagonists targeting TRPV1 (Novartis, 9950097)
Link: https://pubchem.ncbi.nlm.nih.gov/compound/9950097
